Set: Buflomedil-615 mg/kg in CMC-Rat-Heart-1d
Species: Rattus norvegicus
Database: Enrichr library DrugMatrix
Set type: genes differentially expressed in rat or human cells and tissues after a compound
Resource: https://ntp.niehs.nih.gov/drugmatrix/

Up-regulated or higher (291):
Ola1, Tfam, Echs1, Ldb3, Shank3, Fabp4, Ptp4a3, Tnni3k, Klf9, Psme4, Ldhb, Mybpc3, Pcsk7, Adamtsl4, Dram2, Crat, Banf1, Rai14, Mavs, Tmem65, Trim35, Herpud1, Clic5, Acy1, Acat1,
Cisd3, Pofut2, Hadhb, Ramp2, Map1a, Lamb1, Tmem41a, Rab11fip5, Tspan12, Scn1b, Cs, Man2c1, Nrep, Lynx1, Cox18, Trak1, Clic4, Pmpca, Plcg1, Efr3a, Kcna2, Slc12a7, C20h6orf136, Ehd4, Hhatl,
Etfb, Phldb1, Nfe2l1, Rtl8a, Psmc2, Kcnt1, Tln1, Acadl, Inha, Sdcbp, Cpd, Sctr, Pfkm, Tcea3, Eif5b-ps1, Obscn, Jup, Pklr, Pts, Actn2, Myh9, Spop, Hip1, Tsc2, Akt2,
Alpk3, Fahd2a, Pcmtd2, Mrps9, Plxnb1, Acads, Csde1, Cryab, Vegfb, Emc10, Adnp2, Abcf2, Coa5, Ivd, Gnb1, Pln, Gpcpd1, Nisch, Akap17a, Pdk4, S100b, Nipsnap1, Psmd12, Arid2, Ccl5,
Foxa3, Arhgap21, Usp2, Acox1, Mlycd, Atp5f1a, Higd2a, Fitm2, Ptpa, Ndufb8, Septin2, Luc7l2, Dhrs7c, Retsat, Nfyc, Dusp2, Hipk1, Ubr4, Tmem14c, Trim72, Snx33, Tmem38a, Hspb6, Atp1b1, Fam120a,
Ttn, Rhot1, Tpm1, Resf1, Ywhag, Rere, Agrn, Suclg1, Capn15, Slc25a30, Ccdc47, Ppp4r3a, Popdc2, Dsp, Hspb7, Fam89b, Acta2, Cdv3l1, Cpt1b, Jam2, Mllt6, Adora3, Myadm, Aldh6a1, Nedd4,
Ctsh, Ybx1, Cox10, Poglut3, Sdhb, Lmod2, Hrc, Ehd2, Plxnd1, Mmrn2, Lamb2, Samm50, Slc25a3, Fam76a, Glod5, Dab2ip, Rnf10, Tcf4, Lamp1, Idh3g, Vdac2, Tie1, Bhlhe41, Nexn, Anapc2,
Mrfap1, Dlc1, Pcca, Inpp5j, Lix1l, Serf2, Kgd4, Prkar1a, Canx, Pabir1, Mfn1, Sox18, Alas1, Sorbs1, Chst10, Wbp2, Mylk3, Isg20l1, Plec, Usp14, Tob2, Ppp1r18, Gpihbp1, Slc25a20, Abcc1,
Anp32e, Asxl1, Rmnd5a, Dapk1, Tpt1, Smad5, Nlgn2, Cox6a2, Vps29, Eif4e2, Ppp2cb, Tjp1, Stk10, Ucp2, Coq10a, Cox7b, Nploc4, P4hb, Sesn1, Brd2, Col6a1, Rrp7a, Pde4dip, Adra1b, Slc2a4,
Tns1, Mdh2, Dpagt1, Ifngr1, LOC100125365, Trak2, Apoo, Ehd1, Got2, Psmd11, Prph, Rapgef5, Id1, Brox, Slc4a3, Zfp36l2, Sptbn1, Penk, Tle5, Ndufb10, Pyroxd2, Smpd1, Selenbp1, Cox17, Phospho1,
Hmg20b, Rpl23, Ap2m1, Gpc1, Hrg, Acadvl, Mmp15, Slc35f5, Atad2, Cdc16, Trim63, Pcsk6, Oxa1l, Hspa8, Cpt2, Tsc22d1, Txlnb, Klc1, Nptxr, Ndufs6, Ppp1cc, Acadm, Fh, Col6a3, Pdk2,
Fhl2, Akr1b1, Gspt1, Pop5, Mrpl43, Ndrg4, Marchf6, Aifm1, P2rx2, Sparcl1, Pecam1, Cd36, Timp4, Pnpla2, Mag, Ccng1

Down-regulated or lower (308):
Abhd8 Abi1 Acaa2 Acot13 Acta1 Actr10 Adsl Auh Akr1a1 Alas2 Alkbh3 Anapc5 Ankrd13c Anxa1 Aoc3 Apoe Arf4 Arl2bp Arl8b Asic3 Atp5f1c Atp5f1d Atp5mc1 Atp5pb Atp5po
Atp6v1f Bag3 Bmal1 Bpgm Bri3 Btbd1 Btf3 Bzw2 C1qa Calm2 Calm3 Cavin1 Cavin2 Cavin3 Ccl6 Ccn2 Ccn3 Ccnd2 Ccni Cd48 Cd63 Cd74 Cdc50a Cdc5l Cebpd
Cfap20 Chchd3 Churc1 Ciao2b Ciapin1 Cib1 Cisd1 Clns1a Cltc Clu Cmc1 Cnn1 Col4a1 Col4a5 Copb2 Cops9 Cox5a Cox8b Crym Csrp1 Cstb Cxxc5 Cyp51 Dcn Ddx27
Decr1 Dennd5a Dnaja2 Dnajc15 Dnajc8 Dstn Dusp7 Dynll1 Egln1 Egln3 Eif2s1 Eif2s2 Eif2s3 Eln Esd Fads3 Fam162a Fam174a Fbh1 Fbln5 Fgl2 Fhl1 Flna Fth1 G0s2
Gask1b Gbe1 Gda Gfm1 Gipc2 Glul Grpel1 Guk1 Gzf1 Hacd1 Hacd2 Hadh Hmga2 Hprt1 Hsbp1 Hspe1 Ibsp Igfbp3 Igfbp5 Ikzf5 Immt Inpp5a Insig2 Irf7 Itga7
Itga8 Kank1 Kcnj8 Kmt2b Lage3 Laptm4b Ldha Ldhal1 Lgals3bp Lhfpl6 Lmcd1 LOC100910973 LOC690109 Lsm5 Ltap1 Lum Macrod1 Manf Mcrip2 Memo1 Mfap5 Mfge8 Mfn2 Mgp Mlip
Morc3 Mrpl15 Mrpl16 Mrpl27 Mrpl41 Mrpl45 Mrpl9 Mrps23 Mrps24 Mrps30 Mrps5 Mrps7 Msl1 Mtmr2 Myh11 Myl3 Nap1l4 Napa Ndfip1 Ndufa10l1 Ndufa3 Ndufa5 Ndufaf8 Ndufb11 Ndufb5
Ndufs7 Nfe2l2 Nit2 Nme1 Nme2 Nnt Pacc1 Pcbp1 Pdlim3 Pfdn5 Pgam1 Pgap6 Phb2 Phlda1 Plaa Plpp3 Plpp7 Pmp22 Pnrc2 Popdc1 Postn Ppa1 Ppm1a Ppp1cb Ppp1r3c
Ppp2ca Prdx2 Psma6 Psme1 Psme2 Ptgis Rab5if Rack1 Rarres2 Rbbp7 Rbis Retreg1 RGD1561181 RGD1564906 RGD1565157 Rnase4 Rnf114 Rock2 Rpl10 Rpl10a Rpl12 Rpl32 Rpl39 Rpl6 Rps10
Rps11 Rps15 Rps17 Rps19 Rps20 Rps3a Rps6 Rps8 Rpsa S100a16 S100a4 Sar1b Schip1 Scn7a Sdhd Sec11a Selenof Selenoh Selenop Selenow Sgcb Sh3bgr Shmt2 Slc25a4 Slc38a2
Slc4a1ap Slco2b1 Sln Smim8 Snrnp27 Snw1 Snx5 Sod1 Sparc Spink8 Ssr2 Stt3b Sumo3 Swi5 Tagln Tagln2 Tceal8 Tceal9 Tcp11l2 Tfrc Tgm2 Timm10 Timm21 Tln2 Tmcc2
Tmed7 Tmed9 Tmem11 Tmem126a Tnfrsf12a Tpm2 Tppp3 Tprg1l Trappc2 Tsc22d4 Tspan3 Ttc1 Tuba1b Tubb4b Txn1 Txnip Ube2b Ube2g2 Ube2j2 Ubl3 Uqcc2 Uqcrc2 Uqcrh Vcf1 Vdac3
Vegfa Vim Wdr18 Ybx3 Ywhah Zeb1 Zfp36 Zfp36l1
